AF-83-BX08_0.1uM
Homo sapiens, Harmonizome dataset NIBR DRUG-seq U2OS MoA Box Gene Expression Profiles

Dose=0.1uM (Novartis)

Set type: drug perturbation
Association: gene-drug perturbation associations by differential expression of gene following drug perturbation
Measurement: gene expression by RNA-seq

Increased expression (20):
- KRTAP2-3 (keratin associated protein 2-3)
- RPSA (ribosomal protein SA)
- CCND2 (cyclin D2)
- RPS18 (ribosomal protein S18)
- PDLIM4 (PDZ and LIM domain 4)
- KRT17 (keratin 17)
- SPCS1 (signal peptidase complex subunit 1)
- RPL13A (ribosomal protein L13a)
- RPS14 (ribosomal protein S14)
- SRMS (src-related kinase lacking C-terminal regulatory tyrosine and N-terminal myristylation sites)
- RPL41 (ribosomal protein L41)
- CTSA (cathepsin A)
- CNN3 (calponin 3)
- POLR2F (RNA polymerase II, I and III subunit F)
- DDX19A (DEAD-box helicase 19A)
- RPL8 (ribosomal protein L8)
- COTL1 (coactosin like F-actin binding protein 1)
- TPI1 (triosephosphate isomerase 1)
- TBCB (tubulin folding cofactor B)
- DNAJB1 (DnaJ heat shock protein family (Hsp40) member B1)

Decreased expression (42):
MT2A, MAF1, UBALD2, KRT18, NNMT, SPSB3, SERPINE1, CRYAB, TNNT2, CLPTM1L, COX5B, ABTB1, RXRB, SUN2, ANXA8L1, SMIM29, C12orf57, HDAC5, FOLR2, UBXN1, LOXL4, CCDC167, CPA4, UCP2, ANXA2,
PCOLCE, F2R, KIF22, MXD3, DYSF, FIS1, MOB2, CDKN1C, GALNT17, LONP1, STMN1, BEX2, ABHD14A-ACY1, TNNT1, TPM1, RRM2, GIGYF1
